# CPC006 MCF7 24H-bms-536924-11.1

Organism: Homo sapiens
Source: Enrichr library LINCS L1000 Chem Pert
Set type: genes differentially expressed after treatment with a drug or compound
Resource: https://clue.io/

Up-regulated or higher (156):
FASTKD2, DBP, UBL4A, LINC03124, RTN3, FOXC2, ESM1, CEP43, KBTBD11, ADH5, ELK4, BLK, CLEC4A, ADCY9, CAPN1, FOXM1, WASHC4, ITGAE, AGK, FCER1G, CAV2, GPHN, CLASP2, CD209, HEXA,
HMCES, CAV3, KCNK5, SMNDC1, ADCY3, ARHGAP22, CD3G, GGCX, AMDHD2, UBQLN2, RELB, ETV2, EI24, AMACR, PSMB10, MARS1, ALG12, CSNK1A1, RAD50, AOX1, H2BC4, CYP2E1, PRPF18, ALG8, DYNC1LI2,
TAF1A, PNP, CEBPZ, GTF2H3, B9D2, NVL, IGHM, TXNRD1, CALU, CCND2, HNRNPDL, GNAI2, EPOR, BMP7, ESRP1, ACTB, APOE, ADCYAP1, FGFR2, PROS1, HIGD2A, LAP3, IGF2BP2, DDB2, DUSP22,
FBXO11, ELP4, ADD3, ATP2A3, FRS2, ACTG1, ITGA7, ARID5B, HTRA2, ARHGAP19, GAR1, MTCL1, EBP, ABHD2, CARMIL1, C6orf120, PRR14, PMM2, CAPN10, PSRC1, ABI2, ADAMTS7, TP53, GTF2H1, FUBP1,
FCN1, DENND2A, CDKN2D, GNL3L, HIGD1B, SZRD1, SYK, ACTL7A, BLCAP, SMC1A, DST, ATP2B1, GZMH, DYRK2, PDLIM2, JPT2, CCNA2, GTF3C1, CEP164, HCCS, GCLC, ITGB2, ACSF2, CRH, BRD3OS,
TCTA, BCL7C, SUGCT, HERC5, WSB1, CALD1, DGCR6L, BTN3A2, SLC25A46, JAG2, ITGB6, CLN5, SYNE2, ALDOC, RASGRF1, PXMP2, CACNA1D, ACTL8, EXD3, NPRL3, ITGB5, CNTN5, NRG1, CUL5, AK2,
ALDH4A1, CTAGE11P, USP14, TRIM13, FOXI1, CEP104

Down-regulated or lower (258):
AAK1, ABHD2, ABHD8, ACOT13, ACTA1, ACTB, ACTR5, ADAM5, ADCK2, ADCY1, ADGRA2, ADGRE3, ADH5, AGGF1, AGK, AGTR2, AKAP8L, ALAD, ALOX12, ALOX12B, ALOX5, AMBRA1, AMD1, AMH, ANKHD1,
ANKLE2, ANKRD12, ANKRD27, ANKRD36BP2, ANO10, ANXA3, ANXA5, AP1M2, AP4S1, APAF1, APC2, APOA1, APOL5, APP, APPBP2, ARAP3, ARFGEF2, ARHGAP26, ARHGDIB, ARHGEF10, ARHGEF40, ARL1, ARL2, ARMC8, ARMC9,
ARMCX5, ARSB, ASB1, ASNS, ASTN1, ASXL1, ATP2B4, ATP5F1C, ATP5MJ, ATP6AP2, ATP6V0A1, ATP6V1A, ATP6V1D, ATP8B4, BACH1, BCAR3, BCAT1, BCL2, BCL6, BMP1, BNC2, BSPRY, BTN3A1, C22orf31, C2CD2,
CADM4, CALR, CAMK2G, CASK, CAT, CD1C, CD320, CD47, CD6, CD84, CD86, CDC123, CDC14A, CDC16, CDC42EP3, CDC6, CDH18, CDK2, CDKL5, CENPA, CEP135, CES3, CETP, CHAF1B, CHD9,
CHFR, CHI3L1, CHRM2, CHRNA4, CHST3, CIC, CIITA, CLDN9, CNOT4, COL4A3, COL4A6, COL5A1, COX5B, COX6A1, COX7C, CREBL2, CROCC, CYP2C9, CYP2D6, DAXX, DBN1, DCAKD, DDOST, DDR1, DEGS1,
DLEC1, DLX4, DNAAF1, DNAJC1, DNAJC9, DPAGT1, DSCC1, DUSP3, E2F3, EED, EFHD2, EGFR, EIF4EBP1, EIF4G1, ELF5, ELMO1, EPHA4, EPS8L2, ERI2, ESRRA, FAM215A, FERMT2, FGF18, FKBP15, FLJ11292,
FOLH1, FRAT1, FRAT2, FUBP1, FUT2, FXYD3, GABPB1, GABRA5, GABRG2, GARNL3, GAS7, GDF2, GFI1B, GFRA3, GGTLC2, GIP, GK, GMIP, GML, GMPR2, GNA11, GNAO1, GNAS, GNB3, GNPDA1,
GOLGA7, GORASP2, GOSR2, GPATCH3, GPC4, GPER1, GPLD1, GPM6A, GPR176, GPX7, GRIA2, GRIA3, GRID2, GRK3, GRM8, GSTA1, GTF2A1, GTPBP4, GUCA2B, GUCY1A2, H2AC4, H2AC6, H2AC8, H2AZ2, H2BC5,
H2BC9, HAL, HAMP, HMGCS1, HNRNPC, HOXC4, HROB, HYOU1, IKBKE, IL1B, IL1R1, ITGB5, JMJD6, KIF14, KIFBP, KXD1, LAGE3, LSR, MAPK13, MBTPS1, MRM2, MROH9, MTNR1B, MYL9, NENF,
NQO1, NUSAP1, PAFAH1B3, PARP2, PEX11A, PIP4K2B, PLEKHH3, PPP1R13B, PRUNE1, PSME2, PTPN21, PTPRC, RB1, RNMT, RPN1, RTL10, SACK1E, SATB1, SCNN1G, SLC37A4, SMC4, SNCA, STAT5B, TEDC2, TENT5A,
TFDP1, TGFBR2, TIMM17B, TRAM2, UBE3B, USP7, WASF3, ZC2HC1C
